Organism: Homo sapiens
Source: Harmonizome dataset CM4AI KOLF21J CRISPRi Gene Perturbation Atlas
Set type: gene perturbation
Association: gene-gene perturbation associations by differential expression of gene A following perturbation of gene B
Measurement: gene expression by RNA-seq

Increased expression (250):
PSKH2, PCDHA6, GOLGA6L7, KLHL6, HCST, ALX4, PTGER3, PRB2, FMO3, ITK, FLI1, CLIP4, HPX, DYNAP, SPOCD1, ASIC3, DIO1, PNMA8B, CTSO, ITGAD, KRT77, RNF39, ZNF285, FBXO15, GAD2,
CATSPERZ, SIX3, SPACA9, IZUMO4, ZSCAN32, HES5, SKOR2, GPR151, OR52H1, SLC26A9, GPR162, BTK, HPCAL4, SLC16A11, ADGRE3, PLIN1, SLC35G5, OR2A42, SCGB3A1, GJB5, SHC2, CIT, PSCA, NEUROG3, NUDT18,
DLL4, GMNC, NUDCD3, SETSIP, MMP28, ATOH7, SLC28A3, OR2AJ1, GMFG, TKTL1, CSTL1, PAX7, ADAM33, LBP, MFAP4, C11orf86, TRIM73, C16orf82, BIRC3, SLC22A13, CIMAP2, CCN3, NECTIN4, GIPC3, AVPR1B,
GPR34, PNLIPRP3, HTRA4, LRRC3, FCMR, RASD2, SMIM41, RTL5, LY6S, TEX53, CIMAP1B, C17orf113, SHLD3, H3-7, TMEM238L, MAJIN, ATP5MGL, CPLANE2, LY6K, ARMCX5-GPRASP2, PCDHB11, RHOXF2, OAS3, HDC, P2RY2,
NTRK1, OR5P3, AGTR1, MYBPHL, VCX2, CD48, C10orf67, CNTN6, PRG3, GDF7, BLNK, MS4A13, PLCB4, PLCB3, TLR6, MTMR9, MSX2, FGF21, ANKRD63, OR13A1, ACSM5, CSF3R, OTOP2, SUN3, ACKR1,
PSORS1C1, DDX4, MST1, VTCN1, FGF10, TMEM31, CYP2J2, CTSS, ACTR3C, RBM24, IER5L, PKHD1L1, OTC, WFDC1, CD53, HUS1B, CCDC152, RANBP3L, PCDHGA2, ITGBL1, NUPR1, EVPLL, KCNC2, PLA2G4E, THBD,
SIAH3, TICAM1, IDI2, EDN1, PCDH20, TEX29, PCDHGA11, ALDH8A1, SLC17A6, DNAH2, ZNF835, ZNF804B, GAD1, SLC18A3, SERTM1, ABCA4, GOLGA8H, CFB, CYP27B1, ANKRD30B, TM4SF19, CD28, TRAM1L1, ABCD2, MOBP,
OR13G1, SERPINB4, DBH, SERPINB5, ADRA1B, PADI1, IL17B, OPTC, TMEM151A, DNAH8, OTOG, SOX15, PACSIN3, HSPA8, COX5B, PRMT2, DISP2, NEIL1, MFNG, P3H2, CYP46A1, MRPL14, ERGIC2, EIF2A, CAGE1,
ART3, F12, PDXK, WIPI2, PABIR2, GPC3, NAXE, CBFB, DACH1, PROKR2, LIMK2, CSDC2, HERC3, MEF2B, EZH2, PCBD2, IL34, ARL6IP6, ERCC6, HFM1, EGLN3, ABCG2, LRRC3B, RPH3AL, FKBP5,
FUOM, STK32C, HSP90B1, WDR75, KCNG1, C5orf24, TRMT61A, SYS1, YJEFN3, PTGR1, BAD, RETREG2, SLC50A1, C3orf70, CTNNA3, BDH1, SP3, ZNF45, FBF1, TAF15, RBM26, PGCKA1, CLINT1, RELN, BLOC1S2

Decreased expression (138):
FASTKD3, COQ6, MSH4, THAP7, PPARGC1A, ZNF165, IPO11, CES3, CDKL4, SMIM10, ZNF783, TMEM52, SLC47A2, SOD1, RASGRP2, PLCB1, ERH, PPM1M, FLT4, PRXL2A, LIMS2, ARL1, TMC8, STRIT1, KCNK13,
UCHL3, STK31, OVCH1, PLN, HMX2, F7, TRPV2, ETFBKMT, NOTCH2NLA, MYEOV, TAS1R1, PRR4, ACTA1, CHRD, FPR3, SLC26A3, UPB1, MFAP5, MID2, CLTRN, RIBC2, MFSD6L, AOC3, TRIM5, MAMDC4,
CCDC183, ELP3, SLC36A2, COL11A2, CBX4, CLEC4A, WTAP, COCH, PSMD11, PPP1R3E, FRMD1, CPXM1, IL23A, MID1IP1, SAFB2, TOMM70, CYP4V2, G3BP2, AKAP5, FZD9, USP37, CTPS2, CFAP20, PTPDC1, EP400,
MSS51, FBXL5, STEAP1, BOC, ORMDL2, ARHGAP9, VSIG1, GPNMB, RNASE4, GPT2, CCND1, CRISPLD2, PISD, SLC26A8, LRR1, CCDC50, CSPP1, ANTKMT, PDLIM7, POGZ, GALNT14, NEDD8, SIRT6, PDZD7, JPH2,
ID4, KIF13B, ZFYVE1, ARHGEF5, GNAQ, NPHS1, FHIP2B, IL1RAP, NFATC4, PSMB1, SCAF4, TOP1MT, TNK1, SIL1, TSPAN9, RNF41, H4C1, GP6, SMURF1, WDR59, NPIPB11, FAM13C, TAFA4, PDE10A, C1S,
DDHD1, HENMT1, MMADHC, TNFAIP6, BDH2, KAZN, IFI27L2, SMPD4, RFX2, BGLAP, ARIH1, COQ7, VPS72

Gene set: MASP2
mannan-binding lectin serine peptidase 2. The Ra-reactive factor (RARF) is a complement-dependent bactericidal factor that binds to the Ra and R2 polysaccharides expressed by certain enterobacteria. Alternate splicing of this gene results in two transcript variants encoding two RARF components that are involved in the mannan-binding lectin pathway of complement activation. The longer isoform is cleaved into two chains which form a heterodimer linked by a disulfide bond. The encoded proteins are members of the trypsin family of peptidases. [provided by RefSeq, Jul 2008] (NCBI Entrez Gene Database, 10747)
